# CPC006 HA1E 6H-wortmannin-10.0

Organism: Homo sapiens
Source: Enrichr library LINCS L1000 Chem Pert
Set type: genes differentially expressed after treatment with a drug or compound
Resource: https://clue.io/

Up-regulated or higher (88):
GTF2H3, PRDM5, GPER1, ARL3, GNAI3, ADAM11, APOF, DENND3, AP2S1, RARB, CTSB, KIAA0753, ANXA2P2, ITGB3, CASP6, ATP8A1, ATP5F1D, GNG5, APIP, ANK2, ERG, ATF4, DDX52, NET1, BIRC2,
CAPN10, COMMD4, ANKMY1, VWA7, PPFIBP1, UBE2C, KAZN, NOSIP, PRCP, FAM168A, PSMA7, DNAH3, CYP3A43, CAPN1, AGK, PRG4, ARIH1, KIF1C, APBB1, KRT84, POU5F1P4, WASHC3, RHO, API5, GAS7,
PTK2B, DAPK1, DENR, TRIM13, NSMAF, MTHFD2, RBPJ, HDAC6, AKR1A1, CCDC6, NR2F6, ATP2C1, GNAI2, INPP5D, DMWD, NTRK2, HK1, CCR3, ADAR, ACTG1, CALD1, CSTF2T, PKP3, DNAH6, PPARG,
LILRB3, PTGES, SPAG7, SASH3, PNLIPRP2, TLCD3A, CHRNG, CLEC4A, PSMD9, OXA1L, TP53BP1, NIPSNAP1, DHRS12

Down-regulated or lower (39):
TNIP1, ETF1, DPY19L2P2, CYP2A7P1, B4GALT4, AP1M2, PPP2R5D, PDIA6, BCAR3, NPM1, NRG1, EML3, LPGAT1, EED, SH3BP5, ADH5, ABHD2, KRT31, HLA-DMA, ZNF586, IGFBP2, GFRA2, AHNAK, EIF2B2, ALAD,
CBFA2T2, MELK, CENPC, COBLL1, CORO1A, MYO1F, IGFBP1, PPP6R1, CFLAR, ARF1, HOMER2, DCK, XPNPEP2, CETP
